Perturbed factor: TEAD4 (DataSet_01_151)
Organism: Homo sapiens
Source: KnockTF
Method: differential expression after knockdown or knockout of a transcription factor or cofactor; direction is not given

Most changed genes, in the source's order (499):
FSCN1, TNNC1, PSG5, WNT5A, BASP1, STMN3, GNG11, IGFBP5, EPHA2, PRSS22, PSG9, CLIC3, TAGLN, SERPINB7, EDN2, SPOCD1, TEAD4, ZBED2, PSG3, MAMDC2, LHPP, ATF5, ARID5B, ACTG2, CHST13,
CXCL8, CXCL1, SUSD2, MRPL12, SOCS2, DNAJB9, SGPL1, NPAS2, GSDMC, GDF15, CAVIN2, MMP9, FHOD3, KISS1, SLC35G2, ADRA1B, P3H2, ACTA2, KRT81, LRRN1, SLC2A3, SFTA1P, CYBA, SH3RF2, PPP1R3C,
PRKCG, CSF2, KLK7, PSG1, KRT15, ADM2, SLC20A2, SCNN1A, CABLES2, IL6, SNORD96A, RBP7, CYP24A1, ABCC3, SDC4, NUBP2, CALD1, CPZ, TACC1, SPON1, FZD6, ETS2, KANK4, H2BC11, METTL27,
ELF5, VGF, AXIN2, RIPOR3, VSTM1, ANTXR2, MGP, SNAI2, TIMM44, NYNRIN, CEMIP2, WDR45B, OSBPL5, SLC27A1, ARL4D, ARL14, UBTD1, KRT13, TJP3, ZDHHC7, RPLP0, MIR586, PSG8, DHDH, HBEGF,
CHST6, RNF38, H3C8, IPPK, SORCS2, MED27, RPL29, RRM2, MICB, TNFRSF12A, TRAPPC9, RALGPS1, PSMB9, CGB5, PLCD3, SERPINE1, PSG4, WHR1, PPP1CA, JOSD2, EVI2B, CTSD, BET1L, RELL2, ZNF768,
SLC2A12, SPIDR, IL32, BABAM2, CPLX1, POLR2L, GBE1, HES6, PODXL2, TCEA2, SIN3B, RGS4, ARPC5, AKNA, TMEM198, RAB26, PROM2, FOS, CLUH, TRIM6, BOK, ADAMTS1, MMP11, LAMB3, IFIT1,
NPAS1, SYCE2, GPHRB, MAP3K14, CFH, SLC67A1, GBP2, TLE2, MYH14, ADM, PRDX2, ALOXE3, CRABP2, DKK3, SLC31A2, MACROD1, TRMT61A, MIA, PGAM1, ENO2, RPS6KA4, ITGB2, MOB3B, DENND3, TINAGL1,
CCDC86, RRP9, RFLNA, ZNF185, H2AC25, MBOAT1, SOSTDC1, H2BC12, B3GALT4, CXCL12, DMBT1, IRF1, NNMT, PPAN, DHRS3, PTK7, PRDM8, HHAT, GPATCH3, PIPSL, LTB, PLEKHB1, CACNG6, FCGRT, RPS7,
CXCL2, ECHDC2, PTBP2, QPRT, PIP4P1, TMEM39B, RELB, IRS1, CCL20, IRAK2, STXBP6, DGAT2, ADCY9, NEDD9, IFRD2, H1-10, FZD7, RNF144B, LOC729970, ANKRD46, LMCD1, CRYL1, GPATCH4, DAAM1, KAZALD1,
ATXN1, CD68, COL9A2, PAWR, RTL3, MGAT4B, DOP1B, SCG2, DTNA, PLAUR, NOTCH3, BACH2, CLNS1A, FOSL1, KCTD5, RNF141, LOC401010, TMEM125, PGM2L1, CELSR2, TAGLN2, COTL1, RGS9BP, PHGDH, H2AC19,
MRPL54, SEC14L2, PSMD3, SLC1A4, CLCF1, GSDME, KEAP1, H4C8, H3C7, RASL11B, SYP, IRF2BP2, SAMD1, FERMT1, MYB, KPNA7, ANKRD19P, IER3, ITPRIP, EFEMP2, RUVBL1, FBLN1, LUM, SCAND1, B3GNT6,
FHL3, STAC, ARG2, MFN2, CLDN1, MRPL20, RNF25, FSTL1, NMB, VASN, PAPPA, PSG6, IL23A, PRKAR1B, MIR580, PGK1, FBXO8, SULF1, SEMA3A, CDC34, MT1X, GABRP, TAAR5, RPS28, CFD,
ZNF415, TENT5B, MYO16, ANO8, GLOD4, MCRIP1, CYTH3, VIM, ABTB2, AHSA2P, MAP2, SLC25A24, SERPINA3, CLPTM1, TBC1D19, TMC4, NT5E, CBLB, BCAR1, GALNT18, MIR1282, DOCK6, ARID3A, TECPR1, PMF1,
PCSK1N, GTF3C1, DDIT3, EPOR, KMT2A, UCA1, ADAM17, LOC723972, ANOS1, CAMK1, FLII, TPI1, HMOX1, RETSAT, AHNAK2, CKAP4, SERPINH1, ADORA2A, UCP2, ATP6V0D1, KRTAP2-1, RGS7, SOWAHA, MCAT, ODAD4,
CYP2J2, PEX14, FA2H, SEMA4D, ALYREF, H2AC6, PGAM5, H2AJ, TRPS1, LRP8, FBXO6, S1PR1, ABCF2, RNU4ATAC, FGD3, HNRNPK, PHLDA2, PLEKHG6, OSR2, KPNA2, NAPB, CERCAM, HOXB3, SLC39A11, MYL9,
TICAM2, TMEM50B, ASAP3, CILK1, SATB2, AP1S1, PIGW, GADD45B, ALCAM, DNMT3B, PKD1, B3GNT1, ARFGEF3, LOC100129827, ULBP1, ZNF133, H4C3, EVC, BCYRN1, CACYBP, NHLRC3, TNFAIP2, IL17RB, ANAPC7, PPM1M,
ICAM1, MAP2K2, CCDC148, LIN7B, KRI1, SESN2, HBP1, ADCY6, UBAP2, RIMS2, PSD4, SELENOM, ACTA1, FUT3, PLD1, MATN2, HLA-C, SLC19A3, CFB, WNK4, VIPR1, ZNF664, LOC654433, EAPP, SRR,
ATG16L2, MUC20, ARF6, MIR485, IRS2, TELO2, CCDC89, TCEA3, RNY5, TEF, PI3, SHROOM2, GNA13, HSPA2, HOXB8, FAT3, TSPAN31, HIP1, PER3, SDHAP2, DCAF6, ZNF598, HRK, COQ8B, MRPL23,
MRPS18A, PRPS1, TMEM52, ATP23, DICER1-AS1, AGR2, TRIM27, ARMC6, IFI27L1, FABP6, RNFT1, PHB1, NT5M, STK35, CARD10, TAF1D, CD163L1, RAB1B, EEF1G, OTULINL, E2F3, SERTAD4, PPP1R26, POLR2C, EBP,
FUT8, PICALM, MB, OPLAH, DNASE2, NUDT7, HAS2, KLK8, YPEL1, DCP2, TENT5A, APH1A, JUNB, YPEL2, MVD, CPVL, CAST, PLEKHF1, SIM2, ITPK1, SCHIP1, SLC27A2, CHPF2, ROR1
